Organism: Homo sapiens
Source: CM4AI KOLF21J CRISPRi Gene Perturbation Atlas, Harmonizome

Up-regulated genes (221):
ABCA9, ABCC9, ACADL, ACAN, ACOX2, ACSM1, ACTL10, ADAM28, ADGB, AHSG, AIFM3, ALDH6A1, AMH, ANKRD33, ARHGDIB, ART1, ASCL3, ATP6V0D2, AZGP1, BHLHE40, C10orf67, C17orf107, C19orf67, C2CD4B, C9orf50,
CABP5, CALCOCO1, CATSPERT, CBX3, CCDC74B, CD5, CD86, CDH17, CEMIP, CEP120, CFAP126, CFAP161, CFAP45, CFAP73, CIROZ, CKAP2L, CLDN10, CLRN1, CPSF1, CSF1R, CUL2, CXCL13, CXCL6, CYP26A1, DAND5,
DNAH10, DPYSL2, DUSP26, DUSP8, EIF2AK1, ELAVL4, ELOVL1, EMILIN3, ERCC2, FAM237A, FAM53A, FBXO15, FCRLB, FITM1, GAS2L2, GFY, GLIPR1L2, GNAI3, GOLGA8H, GPC3, GPR149, GPR158, GRHL3, GRIA2, GSC2,
GTF2H2, H3-7, HEPN1, HEXIM1, HSDL2, ICAM2, ICAM5, IDH3B, IDO2, IFIT2, IFNLR1, IGFL3, IHO1, INAFM2, INHBB, ITGA10, ITGB1BP2, ITGB3, ITIH4, KISS1R, KLK3, KRT17, LCN1, LIN28A, LIPF,
LITAFD, LPAR5, LPXN, LRCOL1, LRRC46, LRRC56, LRRC61, LRRTM2, MEAK7, MED17, METAP2, MFAP5, MINAR2, MLN, MRPS9, MSMP, MSX2, MTFR1, MUCL3, MYL5, MZB1, NDST4, NEU4, NKX2-6, NOD2,
NOP14, NPAS4, NPIPA6, NR1H4, NR1I2, NSG2, NTN5, NTRK1, NUDT18, OPRK1, OR14A2, OR2A14, OR2AG2, OR56A3, OST4, OTOP1, PATE2, PCDHA8, PCDHGB1, PDHX, PGBD4, PGC, PINX1, PLA2G12B, PLET1,
PMP2, PNPLA1, PON1, POU4F1, PPP1R21, PRDM13, PRG2, PRM1, PRSS53, RASSF8, RC3H1, RGPD4, RIMBP2, RIPPLY2, RNF220, ROBO4, RRAD, RSPO3, RSRC2, RTP3, SAMD15, SCPPPQ1, SECTM1, SEL1L2, SERPINA2,
SGCE, SIM2, SLC22A13, SLC25A26, SLC25A38, SLC2A8, SLC46A3, SLC47A2, SLC4A8, SLC6A2, SLX1A, SMIM7, SOCS3, SP140, SP140L, SPATA6L, SPDYC, SPMIP11, ST18, STAP1, SULT2B1, TAS2R31, TBXA2R, TLR5, TMEM132C,
TMEM176A, TNFSF13, TRDN, TREX2, TRIM28, TRIM74, TRPC5OS, TRPS1, TSSK6, TTLL5, UBE2C, UCN, VCAM1, VIT, WDR87, WFDC6, XPO1, ZC2HC1B, ZIC4, ZNF778, ZNF835

Silenced gene: RAB25
